Organism: Homo sapiens
Source: Enrichr library RNAseq Automatic GEO Signatures Human
Set type: genes differentially expressed between conditions of a GEO RNA-seq study

Up-regulated or higher (250):
ABCB1, ABCC9, ABHD2, ABI2, ABI3BP, ABLIM3, AC007906.1, ACADS, ACER3, ADD2, AEBP1, AGPAT3, AKR1B1, ALDH2, AMOT, ANKRD13D, ANPEP, APCDD1L, APOBEC3G, ARAP3, ARHGAP32, ARHGDIB, ARMCX2, ARPIN, AS3MT,
ASB9, ATF7IP2, ATP11C, AUTS2, B3GNT5, B4GALT1, BCL2A1, BDKRB1, BEX1, BIRC3, BMPR2, BST1, C3, C9orf72, CAPN1, CASP1, CCL2, CDK14, CDR1, CHRDL1, CLMP, CNOT12, CNTNAP1, COL4A5, COL7A1,
CPPED1, CPT1A, CPXM1, CSPG4P11, CXCL1, CXCL6, DCAF12L2, DDX60, DHRS7, DNMT3A, DPP4, DRAM1, EFEMP1, EFEMP2, EHBP1L1, ELF3, ENG, ENPP2, EPB41L2, EPB41L3, F2R, F2RL1, FADS2, FAM167A, FAP,
FBLIM1, FBLN5, FBN2, FCGRT, FDCSP, FEZ1, FMR1, FN1, FRMPD4, FURIN, GABRE, GAL, GALNT6, GALNT7, GAREM2, GATA2, GBP2, GFPT2, GFRA1, GLCE, GLUL, GPD2, GRK2, GRK3, GSTP1,
H1-0, H2BC3, H2BP2, H3-7, H4C4, HCLS1, HLA-A, HLA-B, HLA-C, HLA-E, HLA-F, HMGB1, HOXC4, HOXC5, HOXC9, HSPA12A, HTATSF1, HTRA1, HTRA3, IAH1, IFFO2, IFITM2, IL18R1, IL1R1, IL32,
IL7R, IQGAP2, IRX1, ITGA4, JAM3, KCNJ8, KCNN3, KIF16B, KITLG, KLF7, KLHL29, KRT17, KYNU, LAMA2, LAMA4, LCP1, LIFR, LPL, LRRK1, MAN1A1, MAP4K2, MDK, MEIS3P1, MGA, MIS18BP1,
MMP16, MMP2, MYOCD, NAB1, NAP1L3, NBPF14, NDN, NDUFS1, NFATC4, NFKBIA, NINL, NLRP3, NME4, NOX4, NRP2, OAS3, OR2W3, P4HA2, PAK1, PANX1, PARD3B, PCNX3, PDE1C, PDPN, PDZRN3,
PELI2, PLEKHO1, PLIN2, POGLUT3, PRRX1, PRUNE2, PSMB9, PTGFR, PYCARD, RBM23, RFLNA, RFTN1, RNF207, RNF213, ROBO1, SCN8A, SCRN2, SDC4, SEMA3C, SEMA3F, SEMA5A, SERPINA5, SERPINB2, SH3BP1, SHISAL1,
SIPA1, SIRPA, SLC16A3, SLIT2, SLITRK4, SMARCA2, SOD2, SORBS3, SORCS2, SOX17, STAT5A, STEAP1, STEAP2, TAGLN, TBX3, TDRP, TENM3, TFAP2C, TGFBI, TGM2, TIE1, TIMP3, TMEM132A, TMTC4, TNC,
TNFAIP3, TNS1, TOX2, TPST1, TRAF5, TRAK2, TRIM34, TRIM58, TRIM6, TRPC4, TRPM2, TTYH2, TUB, TUBB2B, UBA7, UNC93B1, VWDE, WASF3, WNT5A, ZC3H12A, ZC3H12C, ZDHHC20, ZNF185, ZNF513, ZNF711

Down-regulated or lower (250):
ABCD3, AGL, AHNAK2, AHR, AKIRIN1, AKR7A2, ALCAM, ANKRD13B, APOLD1, ARAP2, ARFGEF3, ARHGAP29, ARHGAP39, ARHGEF18, ATAD3B, ATP1A3, ATP5PB, ATP6V0B, ATP6V1A, ATP6V1C1, ATP6V1D, ATRNL1, BCAT2, BCL2L1, BOC,
BORCS7-ASMT, BRSK2, C1orf52, C2CD3, C2CD4A, CACHD1, CADM4, CAMTA1, CAPZA1, CCDC148, CDC7, CDKN1B, CEPT1, CERS1, CLCN6, CLU, CNN3, COLGALT2, COX7C, CPA3, CPEB2, CSDE1, CST3, CYC1, CYRIA,
CYTH3, DAAM2, DAPK1, DBT, DCT, DDAH1, DDX20, DENND3, DMRTA1, DNAJC6, DOK1, DRP2, DSC2, DSC3, DSCC1, EEF1A2, ELFN1, ELOVL7, EML5, ENC1, ENPP4, EPDR1, EPS8, ERC2, EXTL2,
FAM89A, FAT4, FBXL5, FGD4, FGF5, FHIP1A, FNTA, FRMPD1, FYN, FZD3, GAD1, GALNT16, GALNT18, GAREM1, GDAP2, GFOD1, GGCT, GJA1, GLIS1, GNAI3, GNAL, GNG5, GOLGA8CP, GRB10, GSTM3,
HIP1R, HPS5, IDS, IGFBP2, INA, INPP5K, IRS1, ISM1, KYAT3, LAD1, LAMA1, LAMB1, LNPEP, LRIF1, LRRC20, LRRC8C, MACF1, MAMDC2, MAOA, MAP3K7CL, MCC, MCCC2, MCTP1, MITF, MKRN6P,
MLLT3, MOCS2, MORC4, MRAP2, MRPL30, MTF2, MYO5B, NANS, NDUFB9, NDUFS5, NEGR1, NEO1, NFASC, NPR3, NRAS, NT5C2, NUDT11, OSBPL3, OVOS2P, P3H2, PABPC1, PAG1, PAGE1, PAIP2B, PALMD,
PCSK6, PCSK9, PDCD4, PDE5A, PDGFRL, PERP, PGD, PGM2L1, PHACTR2, PKP2, PKP4, PLA2G3, PLCE1, PLP1, PPME1, PRDM8, PRDX1, PRELID1, PRICKLE1, PRPS1, PRR16, PRSS12, PSMA5, PTGFRN, PTPRM,
PYGB, RAB3C, RASEF, RBM20, RBMS2, RDH11, REV1, RHEBP1, RHOC, RHPN1, RHPN2, RIPOR2, RNF141, RP1-152L7.5, RPL5, SAMD12, SAMD4A, SDK1, SERAC1, SERTAD4, SETBP1, SH3GLB1, SLAMF7, SLC1A1, SLC29A2,
SLC35A3, SLC39A8, SLC6A17, SLC6A5, SNAP91, SORT1, SOWAHD, SSX2IP, STAC, STARD3NL, STK32B, STS, SYDE2, SYPL2, SYT16, TAF13, TBC1D30, TBC1D8, TCN2, TES, TEX15, THEM6, THRB, TLE4, TLR4,
TMEM156, TNFRSF21, TNNT1, TRAK1, TRIM33, TSPYL5, TTF2, TTLL7, WDR47, WDR77, WNK3, WSCD1, XK, ZDHHC23, ZFYVE28, ZNF229, ZNF232, ZNF252P, ZNF274, ZNF347, ZNF610, ZNF644, ZNF732, ZNF98, ZSCAN18

Gene set: Wild-Type Idh1 R132H Astroglial GSE103557 1
Study: GSE103557
